CRCGN015_MCF10A.TP53.M_24H:D15
Homo sapiens, Harmonizome dataset Carcinogenome Chemical Perturbation Carcinogenicity Signatures

1,1,1-trichloroethane, technical grade 10.94 um perturbation at 24 h in MCF10A.TP53.M (Carcinogenome)

Set type: small molecule perturbation
Association: gene-small molecule perturbation associations by differential expression of gene following small molecule perturbation
Measurement: gene expression by L1000 assay

Increased expression (22):
LAGE3, PPP1R13B, CXCR4, IDE, HDGFL3, NOSIP, FAM3A, MAST2, COQ8A, CCDC85B, GPHN, CENPE, BNC2, FOXL2, WIF1, RANGRF, FAM50A, PLS3, APTX, FBXO34, GATA4, DKC1

Decreased expression (24):
HAT1 GOLT1B XPNPEP1 BAG3 KRT14 G3BP1 BASP1 ANKRD10 INTS13 SGK1 TP53 RECQL SRFBP1 GORASP2 ZHX2 DNAJB6 REXO2 PCCB CYBRD1 CD81 SFXN1 SMIM10L1 CYP4F8 OMG
